CPC006 NCIH2073 6H-manumycin a-10.0
Homo sapiens, Enrichr library LINCS L1000 Chem Pert

Set type: genes differentially expressed after treatment with a drug or compound
Resource: https://clue.io/

Up-regulated or higher (104):
- HUNK (hormonally up-regulated Neu-associated kinase)
- EIF3M (eukaryotic translation initiation factor 3 subunit M)
- CCDC25 (coiled-coil domain containing 25)
- PLEKHM1 (pleckstrin homology and RUN domain containing M1)
- UBQLN2 (ubiquilin 2)
- TBC1D1 (TBC1 domain family member 1)
- C5 (complement C5)
- YIPF1 (Yip1 domain family member 1)
- MELK (maternal embryonic leucine zipper kinase)
- WSB2 (WD repeat and SOCS box containing 2)
- RPL18 (ribosomal protein L18)
- NR0B1 (nuclear receptor subfamily 0 group B member 1)
- SOX11 (SRY-box transcription factor 11)
- ERLIN1 (ER lipid raft associated 1)
- ERG (ETS transcription factor ERG)
- CRTC3 (CREB regulated transcription coactivator 3)
- RPA1 (replication protein A1)
- CYP4A11 (cytochrome P450 family 4 subfamily A member 11)
- LOXL1 (lysyl oxidase like 1)
- BTF3P11 (basic transcription factor 3 pseudogene 11)
- H2AC11 (H2A clustered histone 11)
- WNT7A (Wnt family member 7A)
- APOE (apolipoprotein E)
- NREP (neuronal regeneration related protein)
- CYP2W1 (cytochrome P450 family 2 subfamily W member 1)
- KLK10 (kallikrein related peptidase 10)
- LOC220594
- BSPRY (B-box and SPRY domain containing)
- MAP7D3 (MAP7 domain containing 3)
- MVB12B (multivesicular body subunit 12B)
- CSHL1 (chorionic somatomammotropin hormone like 1)
- MATCAP2 (microtubule associated tyrosine carboxypeptidase 2)
- HNRNPH2 (heterogeneous nuclear ribonucleoprotein H2)
- KIF18B (kinesin family member 18B)
- NCKAP1 (NCK associated protein 1)
- JUN (Jun proto-oncogene, AP-1 transcription factor subunit)
- RITA1 (RBPJ interacting and tubulin associated 1)
- NR0B2 (nuclear receptor subfamily 0 group B member 2)
- ZNF586 (zinc finger protein 586)
- DR1 (down-regulator of transcription 1)
- KLHL26 (kelch like family member 26)
- C6orf62 (chromosome 6 open reading frame 62)
- EDNRB (endothelin receptor type B)
- WASHC3 (WASH complex subunit 3)
- APOOL (apolipoprotein O like)
- ARHGEF2 (Rho/Rac guanine nucleotide exchange factor 2)
- FN1 (fibronectin 1)
- EPOR (erythropoietin receptor)
- DCTN5 (dynactin subunit 5)
- NPY (neuropeptide Y)
- NPRL3 (NPR3 like, GATOR1 complex subunit)
- MAP1LC3C (microtubule associated protein 1 light chain 3 gamma)
- HSP90B1 (heat shock protein 90 beta family member 1)
- REEP4 (receptor accessory protein 4)
- LOX (lysyl oxidase)
- EPB41L2 (erythrocyte membrane protein band 4.1 like 2)
- ACAA2 (acetyl-CoA acyltransferase 2)
- ATP6V1E1 (ATPase H+ transporting V1 subunit E1)
- ZNF132 (zinc finger protein 132)
- ITGA2B (integrin subunit alpha 2b)
- DICER1 (dicer 1, ribonuclease III)
- DBI (diazepam binding inhibitor, acyl-CoA binding protein)
- ISG20 (interferon stimulated exonuclease gene 20)
- ATP6V0A1 (ATPase H+ transporting V0 subunit a1)
- TJAP1 (tight junction associated protein 1)
- ASRGL1 (asparaginase and isoaspartyl peptidase 1)
- RAB11B (RAB11B, member RAS oncogene family)
- APBA1 (amyloid beta precursor protein binding family A member 1)
- STXBP2 (syntaxin binding protein 2)
- PKP3 (plakophilin 3)
- EPHB2 (EPH receptor B2)
- RREB1 (ras responsive element binding protein 1)
- ITGB4 (integrin subunit beta 4)
- CEP72 (centrosomal protein 72)
- JMJD7 (jumonji domain containing 7)
- SNCA (synuclein alpha)
- PKLR (pyruvate kinase L/R)
- CRY2 (cryptochrome circadian regulator 2)
- TCF3 (transcription factor 3)
- PTK2B (protein tyrosine kinase 2 beta)
- PNLIPRP2 (pancreatic lipase related protein 2 (gene/pseudogene))
- UBE3B (ubiquitin protein ligase E3B)
- HNRNPA3 (heterogeneous nuclear ribonucleoprotein A3)
- NUSAP1 (nucleolar and spindle associated protein 1)
- FOXC2 (forkhead box C2)
- COL4A3 (collagen type IV alpha 3 chain)
- FAM234B (family with sequence similarity 234 member B)
- DMWD (DM1 locus, WD repeat containing)
- RBM15B (RNA binding motif protein 15B)
- NUP98 (nucleoporin 98 and 96 precursor)
- ADH5 (alcohol dehydrogenase 5 (class III), chi polypeptide)
- ARHGAP32 (Rho GTPase activating protein 32)
- NPEPL1 (aminopeptidase like 1)
- CBLL1 (Cbl proto-oncogene like 1)
- STIMATE (STIM activating enhancer)
- CAPN11 (calpain 11)
- PHGDH (phosphoglycerate dehydrogenase)
- PPARG (peroxisome proliferator activated receptor gamma)
- ASPH (aspartate beta-hydroxylase)
- CDHR1 (cadherin related family member 1)
- VWA7 (von Willebrand factor A domain containing 7)
- NOL3 (nucleolar protein 3)
- EDA2R (ectodysplasin A2 receptor)
- HADHA (hydroxyacyl-CoA dehydrogenase trifunctional multienzyme complex subunit alpha)

Down-regulated or lower (83):
ACSBG1, ADAR, ADCY9, AKIRIN2-AS1, AKR1A1, AKTIP, ALDH1A2, AMDHD2, AMIGO2, APOA1, ARHGAP33, ARHGEF7, ARID1A, ARID3B, ASB1, ASMT, ATF4, BBIP1, BCAR3, BCL7A, BLOC1S1, CA14, CACNB1, CADM4, CAPN9,
CASP10, CCNC, CD47, CD8B, CDC42BPA, CDH4, CDKN1C, CHIC2, CLEC7A, CLN3, CNPY2, CPNE6, CTTN, DAXX, DSP, DTX2, EHMT1, EIF2B3, EIF5A, ELK4, EPAS1, EPB41L1, FERMT2, FPGS, GAL,
GAPVD1, GHITM, GORASP2, HBB, HROB, IL13RA1, IL1R1, INHBE, ITFG2, ITGBL1, JADE2, KAZALD1, KCNJ12, LILRA5, LIMCH1, NOP14-AS1, NOSIP, OXCT1, PDLIM2, POP4, RRAGA, SLC35F2, STAT5B, TRIB3, ZNF783,
ZNF79, ZNHIT2, ZNHIT6, ZSCAN18, ZSCAN2, ZWILCH, ZXDB, ZXDC
